Organism: Homo sapiens
Source: Enrichr library RNAseq Automatic GEO Signatures Human
Set type: genes differentially expressed between conditions of a GEO RNA-seq study

Up-regulated or higher (250):
RP11-864I4.1 CLCN4 LIMD2 SEPTIN1 SIT1 ASB2 APBB1IP SCNN1G PYHIN1 ZAP70 TRAV8-6 HLA-DRA IL16 LILRB4 RGS14 CD8B APOL4 KLRC2 KCNJ10 ARHGAP25 DOCK10 TRBV10-3 RAC2 TRAV8-3 ARHGAP9
TRAV21 KCNE3 LCP2 GALK1 EMB ITGAL FYB1 CD2 IL12RB1 GIMAP2 CCDC69 CORO1A NKG7 SLFN13 TPGS2 BIVM-ERCC5 ANKRD30BP1 GIMAP6 BTN3A3 SAMHD1 GRAP2 XCL2 GPR55 LAT PSMB9
PRKCH TRAV17 TBC1D10C TRAV12-3 CD96 ACAP1 CXCR6 RP11-686D22.7 PSMB8 UBASH3A NLRC3 APOBEC3D GPR18 SH2D1A SPN ANK1 SUSD3 GIMAP7 OXGR1 CCL5 GPR19 FAM78A NAPSB ABCD2 FCHO1
BTN2A2 DOK2 RGS18 CXCR2P1 TFR2 C19orf38 PTGDS TRBV27 LYZ ART3 CD3G MYO1F TRBV5-1 CRTAM TRBV12-4 PTPRCAP RCSD1 MARS2 WDR3 GZMA TMIGD2 PLEKHF1 TIFAB C2 NEIL2
SIRPG THEMIS CXCR3 MANEAL MAP2K6 PCED1B AC026348.1 CD6 DENND2D DEFA5 TRAV14DV4 FCGR3A TRAV9-2 SMIM11 PAQR4 IKZF3 GZMK ANKRD20A5P DHFRP1 CD244 DTHD1 MAP4K1 INPP5D JAKMIP1 KLHL3
ZNF831 NCKAP1L FHL5 HLA-DMA SNX19P3 PRSS21 IPCEF1 C17orf100 GVINP1 IGLV2-11 HMCN2 TTC24 SH2D3C TRAV12-2 FKBP5 IL2RB SLA VSNL1 CD74 KLRG1 BHLHA15 MS4A2 DPYD ALOX5AP HLA-DRB1
ATP1A3 CIITA COTL1 RFX7 USP28 ITGAE LLGL1 WAS APOBEC3G ARHGEF6 PLAAT4 ADA2 CD226 BST2 CMTM1 SKAP1 ARHGDIB SLFN12 UCP2 TRAC ANKRD20A4P SLAMF6 CD3D NUGGC TRBV6-5
PNOC RP11-693N9.2 CD52 JAML KLRC4-KLRK1 CXCL13 SASH3 ATM SLC25A22 GPR82 ORAI2 KLRD1 XCL1 RASSF5 CD160 GNGT2 R3HDM1 LCP1 DCPS GZMM NCF1C NCF1 GLCCI1 APOBEC3F SFTPA2
MIXL1 RFX5 MDK LYSMD2 ARHGAP30 TRBC2 CYFIP2 TRAV19 NLRP7 CBX2 ACOXL HLA-DMB CD84 GIMAP4 APOL3 GIMAP1 SLC52A1 GRAP PPAT IGHV1-3 TMPO IGHV7-27 CD40 TRGC2 BTN3A1
PSME2 TRBC1 AL078584.1 CYP4X1 ANKRD30B BTN3A2 CCR8 PTPN7 FGD3 GIMAP1-GIMAP5 CD3E FASLG XXBAC-BPG181B23.6 PARP3 LDHB PLEKHS1 MEOX1 TRIB2 CXCL9 TRIM22 PSTPIP2 GPR174 CD8A TRGV7 RBP5

Down-regulated or lower (250):
ABCB1, ABCB11, ABCC3, ACKR3, ACOT4, ACVR2A, AJAP1, AKR1B10, ANKRD10, ANKRD19P, ANO1, ANO4, APOBEC3B, ARL14, ASB12, ATG14, ATP2B1, BAIAP2L2, BAMBI, BCAR3, BDKRB1, BNIP5, C19orf33, CA12, CABLES1,
CACNB2, CAMK2N1, CAPN8, CBLN2, CCDC13, CCDC162P, CCL14, CDH1, CDH13, CDH16, CDH17, CFDP1, CHST7, CIRBP, CLRN3, CNKSR1, CNKSR3, CNTN4, COL17A1, COLGALT2, CPEB1, CPM, CRIP1, CTB-102L5.4, CTSE,
CTSV, CYP2B7P, CYP3A4, CYP3A5, CYSTM1, DEFB1, DEPDC7, DGKA, DHRS3, DIO2, DIRAS2, DNAH17, DOCK5, DORIP1, DSC2, DUSP26, ECM1, EFNA1, ELF3, EMP1, ENTREP1, EPHX1, EPS8L3, ERLN, EXT1,
FAM135B, FAM151A, FAM47E-STBD1, FBXO32, FEZ2, FGF9, FHIP1B, FRMD1, FSIP1, FTH1, FTH1P11, FTH1P12, FTH1P16, FTH1P2, FTH1P23, FTH1P3, FTH1P5, FTH1P7, FTH1P8, FTLP14, FZD5, GALNTL6, GCNT4, GNG4, GOLGA7B,
GPR153, GPR37L1, GRIN2A, GS1-259H13.13, GSN, HAS3, HDHD3, HOXD1, HRCT1, HSD17B2, HTR1D, IFITM10, IGFBP4, IL1R2, INAFM1, INAVA, INO80C, KCNK5, KPNA7, KRT12, LIPH, LLNLR-271C9.1, LRRC15, LSMEM1, MAOB,
MIA2, MLPH, MPZL3, MT-ATP6, MT-ATP8, MT-CO3, MT-CYB, MT-ND4, MT-ND4L, MT-ND5, MT-ND6, MT1E, MT1F, MT1G, MT1JP, MT1M, MT1X, MTCO1P12, MTCO1P40, MTCO3P12, MTCYBP18, MTND2P28, MTRNR2L1, MTRNR2L11, MTRNR2L12,
MTRNR2L13, MUC17, MYOM3, MYPN, MYRFL, MYZAP, NAALAD2, NCKAP5, NEFM, NLGN1, NPY, NPY1R, NQO1, NR1I2, NWD2, OCIAD2, OCLN, P2RY4, PACSIN2, PAQR5, PERP, PLIN1, PNPLA2, POSTN, PPARD,
PPP1R3B, PPP1R3C, PRKG2, PRR13P5, PSD3, PSMD10P2, PSORS1C1, PTCHD1, PTPRH, PTX3, RAB3B, RASD1, RETREG1, RFLNA, RHOD, RIOK3, RMND5A, RND3, RNF103, RP11-293I14.2, RP11-326A19.5, RP11-486A14.1, RP11-809N8.5, RPL9P7, RRAS2,
SALL1, SBDS, SCEL, SDCBP2, SEMA3B, SEMA3E, SHISA3, SLC16A9, SLC20A1, SLC22A4, SLC27A4, SLC39A14, SLC6A15, SLC9A1, SLC9A8, SMOC1, SPIRE2, SPPL2A, SRGAP1, SSPN, SSUH2, ST6GALNAC2, STON2, SYT7, SYTL4,
SYTL5, TBX3, TGFA, TINAG, TM4SF4, TMEM164, TMEM65, TNFRSF10D, TNNI1, TOM1L2, TPPP, TRPV3, TSC22D1, TSPAN1, TSPAN3, TTC22, TXNIP, UNC5B, UNC5D, VLDLR, WASH7P, WSCD1, ZBTB7C, ZDHHC11B, ZNF513

Gene set: Diarrhea 2-Dependent Claudin-4 8-Related GSE65107 1
Study: GSE65107
